Set: Perturb_8852_KD_SNHG15_SRP189766
Species: Homo sapiens
Database: Harmonizome dataset PerturbAtlas Signatures of Differentially Expressed Genes for Gene Perturbations
Description: KD perturbation targeting SNHG15 in Human colorectal cancer cell line LoVo cell line (Study accession: SRP189766) (PerturbAtlas)
Set type: gene perturbation
Association: gene-gene perturbation associations by differential expression of gene A following perturbation of gene B
Measurement: gene expression by RNA-seq

Increased expression (21):
NQO2 CMTM7 H4C9 ARL10 MALSU1 DLEC1 BLTP3A TATDN1 MYH11 TKFC NMT2 PKN3 ASCC1 ZNFX1 TRIM7 GLRX2 PLCB1 ETFRF1 ICA1 SRSF9 MUC12

Decreased expression (32):
PCSK7, RNF207, MLX, MARS1, CD72, RHOBTB2, CAST, PMPCB, MCMDC2, LRRC41, SSB, GFM2, TVP23A, ENOSF1, RABEP1, C6orf136, ATL1, CEP68, ZNHIT3, SMARCB1, MYH7B, SIRT3, PCNX4, ITFG2, FKBP15,
DIPK1B, SNN, INVS, VASN, TESK2, TTLL9, GPSM1
